Cobalt(II) Acetylacetonate-100 mg/kg in Corn Oil-Rat-Kidney-5d
Rattus norvegicus, Enrichr library DrugMatrix

Set type: genes differentially expressed in rat or human cells and tissues after a compound
Resource: https://ntp.niehs.nih.gov/drugmatrix/

Up-regulated or higher (320):
Sparc, Rpl32, Rps3a, Slc22a1, Sert1, Mrpl28, Psmd4, Gbe1, Inhbe, Pc, Tmem126a, Upb1, Ahcy, Exosc5, Akap17a, Rps6, Etfb, Nme2, Mmp14, Psma4, Depp1, Pitpnb, Gchfr, Selenbp1, Hexa,
Chchd3, Rbbp7, Ehhadh, Fuca1, Sult1c2a, Lamtor4, Nop53, Ostf1, Tyrobp, S100a9, Kmo, Stard10, Tmem205, Slc25a33, Ikzf5, Smagp, Smad5, Ndufb11, Wfdc2, Flna, Clk4, Psma5, Nlgn2, Sdhb, Cops4,
Pdcd2, Nat8f3, Ifrd1, Atp6v0b, Psmb4, Ndufv2, Ndufs7, Hddc3, Ldhal1, Zdhhc16, Gda, Ivd, Tmem223, Rpl29, Acat1, Glod5, Gstp1, Rab24, Tpm2, Cog2, Bola1, Clns1a, Tgoln2, Erp29, Ggh,
Calml4, Timm13, Alad, Eif2b4, Cisd3, Vim, Gsta3, Mrps35, Hdip1, Pgcka1, Ldhd, Eif2s1, Txndc15, Abcb6, Cox19, Tmed7, Exosc4, Xylb, Dnajc15, Gadd45gip1, Hmga2, Adora3, Rps5, Fam98a, Trappc6a,
Cmbl, Trim28, Rps17, Spp1, Mrpl9, Hopx, Mcrip2, Acsl4, Rps15, Hmox1, Bsg, Cavin2, Mrpl18, Hsd17b10, Klk1b3, Luc7l2, Apoe, Adi1, Glul, Psmb3, Atp5mf, Rps11, Espn, Acaa1b, Rps8,
Chrac1, Tollip, Rpsa, Tfam, Wdr12, Cox5a, Dao, Cox7b, Msrb1, Tbce, Son, Tmem50a, Kcna2, Eif3h, Naxe, Itpa, Actl6a, Ndufb7, Asb8, B3galnt1, Bckdhb, Naxd, Tcp1, St3gal6, Use1,
Purb, Ldha, Ip6k1, Stx5, Vps51, Ppp2cb, Acads, Gss, Ttc1, Ncbp1, Mgmt, Gsta2, Klf9, Psmc2, Me1, Itm2c, Samm50, Ibsp, Psme1, Mtarc2, Tst, Npm1, Bex3, Fmc1, Chkb,
Tagln2, Psmb7, Tacr1, Pfdn5, Plrg1, Fam120a, Mrps7, Azgp1, Eif5, Gstt3, Trpm7, Rpl35a, Sars1, Glyatl2, RGD1565157, Mrps23, Rhcg, Fcgrt, Acyp1, Rps10, Enpep, Ppie, Slc22a18, Mrps33, Atp5mc1,
Ppa1, Lmbrd1, Rpl39, Rbis, Trak1, Dlc1, Sat2, Immt, Fdx2, Timm10, Mrpl16, Rexo2, Slc19a1, Fbxw5, S100a4, Atp1b1, RGD1563521, Pmvk, Bri3, Acp2, Rnaset2, Urod, Ctsl, Rpl12, Nedd8,
Pop5, Glrx3, Pmpca, Guk1, Ndufb8, Mgst1, Sod1, Dgcr6, Prph, Igfbp2, Ezr, Khk, Selenoh, Amfr, Rarres2, Uqcrh, Diaph1, Alas2, Txn1, Pbld1, Psmd5, Washc3, Emc10, Yrdc, Tmem14c,
Chst10, Tbca, Ren, Ndufb10, Sptlc1, Acadl, Churc1, Lamp1, Acta2, Jtb, Atp6v1h, Fxyd2, Tnfrsf12a, Crym, Rab17, Bnip3l, Grpel1, RGD1564906, Sult1a1, Gnmt, Btg2, Ntmt1, Odc1, Rpl21, Calb1,
Atp5f1a, Tmem256, Park7, Pdrg1, Cope, Ephx2, Dpp7, Arl4a, Plbd2, Isyna1, Ran, Pnp, Cdipt, Macrod1, Psmc1, Ndufa3, Fahd2a, Psmd12, Med1, Akr1a1, Popdc2, Ltap1, Eef1b2, Uqcc2, Cebpd,
Ctsh, Usp3, Mrpl27, Defb1, Cyp2e1, Mrpl32, Psmc4, Tmed10, Tsku, Ldhb, Rbm8a, H1f0, Fbl, Cct2, Rps20, Atp6v1f, Arl6ip5, Slc22a12, Mif, Rpl6

Down-regulated or lower (280):
Aadat, Abcf2, Abhd14b, Abhd17c, Acaa2, Acadm, Acadvl, Acox1, Acsm2, Acy1, Adss2, Agxt2, Ak3, Aldh6a1, Anpep, Anxa1, Apcs, Appbp2, Arf4, Arl2bp, Atad1, Atp1b3, Atp5f1d, Atp5mc2, Atp5pb,
Atp6ap2, Atp6v1a, Bcap31, Bckdk, Bkgd, Btbd1, Bzw1, C13h1orf115, C1qbp, Calm3, Canx, Ccdc47, Ccni, Cd63, Cd74, Cd99l2, Cdc42, Cdh1, Cdv3l1, Ces1c, Cfl1, Chpt1, Ciapin1, Cisd1, Clic4,
Cln6, Clp1, Cltc, Cltrn, Cmpk1, Cndp1, Coa5, Col4a1, Col4a5, Copa, Cpeb4, Cpq, Crtap, Cs, Cstb, Ctbp1, Ctdsp1, Cth, Cxxc5, Cyb5a, Cycs, Ddc, Ddx6, Decr1, Degs1,
Dennd5a, Dgkg, Dhtkd1, Dio1, Dlat, Dmgdh, Dnajc9, Dnpep, Dock8, Dot1l, Dstn, Dusp7, Echs1, Eci3, Eef1g, Egln1, Eif4a1, Ethe1, Exosc7, Fads1, Fbln5, Fbp1, Fbxw11, Fhl1, Fmo1,
Fmo3, Folr1, Fth1, G0s2, G6pc1, Galnt11, Gatm, Gclc, Gdi2, Glmp, Golga7, Gpx3, Haao, Hadh, Hao2, Hibadh, Higd2a, Hipk1, Hnmt, Hnrnpa1, Hnrnpk, Hoga1, Hp1bp3, Hpcal1, Hprt1,
Hsbp1, Iah1, Id3, Idh3g, Igsf11, Inmt, Ivns1abp, Kansl2, Kgd4, Kiaa1191, Lamp2, LOC103690178, LOC120102456, LOC690109, Lrpap1, Ltbp4, Maf, Maf1, Mal2, Map2k1, Map4k3, Marchf6, Mpc1, Mrfap1, Mrpl15,
Mtch2, Myh9, Ndel1, Ndrg1, Nedd4, Nherf1, Nipsnap1, Nnt, Notch2, Nrep, Nudt4, Osbpl9, P4hb, Pabir1, Pawr, Pcbp1, Pck1, Pdcd7, Pdia3, Pdk2, Pecr, Perp, Pex1, Pgam1, Pgk1,
Pgrmc1, Phb2, Picalm, Plac8, Plekha1, Plekhb2, Pllp, Pnpla2, Pnrc2, Ppm1b, Ppp1cc, Ppp2ca, Ppp2r1b, Prdx1, Prkar2a, Prkd3, Prodh2, Psat1, Psma1, Psph, Pttg1ip, Pxmp2, Pyroxd2, Rab11b, Rab29,
Rab5if, Ranbp1, Rbp1, Rere, Rfk, RGD1561181, RGD1565889, Rhot1, Ripk4, Rmnd5a, Rnasek, Rnf10, Rnf5, RT1-Da, Sar1b, Sc5d, Sdcbp, Sdhd, Sec23b, Selenop, Sephs2, Slc16a1, Slc22a2, Slc22a5, Slc25a10,
Slc25a3, Slc25a30, Slc27a2, Slc37a4, Slc38a2, Slc3a1, Slc3a2, Slc4a4, Slc7a7, Slc7a9, Slco1a1, Smim14, Smpd1, Snw1, Snx3, Snx6, Sostdc1, Spon1, Spp2, Spred2, Sptbn1, Srsf11, Srsf5, Stard7, Stmn1,
Stradb, Stt3b, Suclg1, Sypl1, Tceal9, Thada, Timm23, Tmbim6, Tmem127, Tmem204, Tmlhe, Tns1, Tpm4, Tpt1, Tram1, Tsen34, Tspan3, Tubb4b, Txnip, Ubqln1, Umod, Uqcrc2, Usp8, Vdac2, Vps29,
Wbp2, Wls, Wsb2, Zfp36l1, Zfp36l2
